CPC013 ASC 24H-BRD-K37932103-10.0
Homo sapiens, Enrichr library LINCS L1000 Chem Pert

Set type: genes differentially expressed after treatment with a drug or compound
Resource: https://clue.io/

Up-regulated or higher (23):
- ADCK2 (aarF domain containing kinase 2)
- ANXA2P2 (annexin A2 pseudogene 2)
- CDC14A (cell division cycle 14A)
- CLIP1 (CAP-Gly domain containing linker protein 1)
- CMAS (cytidine monophosphate N-acetylneuraminic acid synthetase)
- COPS7B (COP9 signalosome subunit 7B)
- COPS8 (COP9 signalosome subunit 8)
- CTAG2 (cancer/testis antigen 2)
- DKK3 (dickkopf Wnt signaling pathway inhibitor 3)
- GJD2 (gap junction protein delta 2)
- HUNK (hormonally up-regulated Neu-associated kinase)
- HUS1 (HUS1 checkpoint clamp component)
- KBTBD11 (kelch repeat and BTB domain containing 11)
- KLHL26 (kelch like family member 26)
- LMO4 (LIM domain only 4)
- MPP3 (MAGUK p55 scaffold protein 3)
- NOX4 (NADPH oxidase 4)
- NPM1 (nucleophosmin 1)
- NQO2 (N-ribosyldihydronicotinamide:quinone dehydrogenase 2)
- NR3C1 (nuclear receptor subfamily 3 group C member 1)
- NRG1 (neuregulin 1)
- ZNF821 (zinc finger protein 821)
- ZNF83 (zinc finger protein 83)

Down-regulated or lower (18):
GP2, GPAA1, DHRS7, SGF29, ZNF783, PHGDH, RARB, ZNHIT6, ZNF79, AGRN, CPNE6, ZNHIT2, MAPKAPK5, MAPKBP1, IKBKB, PNLIPRP2, PIK3CA, CD55
